# GSE126402_2_v_7_tal1_mouse

Organism: Mus musculus (genes given as human orthologs)
Source: Harmonizome dataset RummaGEO Gene Perturbation Signatures
Set type: gene perturbation
Association: gene-gene perturbation associations by differential expression of genes across RNA-seq samples from NCBI GEO
Measurement: gene expression by RNA-seq

ctrl lmpp rag2gfppos rag2 gfp positive cd135 genoytpe wild type (tal1 f/f) rag2gfp bone marrow cd135+lsk vs tal1ko hsc rag2gfpneg rag2 gfp negative cd135 genoytpe vavicre tal1f/f rag2gfp tal1 ko bone marrow lsk (RummaGEO, )

Increased expression (397):
EMILIN2, ST3GAL1, NEDD4, ZNF385A, KIAA2012, CAVIN2, CPNE2, GRK3, TNFSF4, HACD4, SHANK3, CYYR1, IL6, MPDZ, SPTA1, NDRG1, SVIL, HEMGN, SPNS2, DIAPH1, GADD45G, JCAD, OR10X1, PYGL, SLC6A15,
GTPBP6, NR3C2, ESAM, WDFY3, ADGRL2, ASB14, HTR2A, PEG10, JAK2, TINAGL1, GNG11, TMEM59L, MC5R, ERC1, PDZK1IP1, FRMPD1, TOMT, DAAM1, PLS1, CA13, ATP8A2, CDK6, STX3, PLA2G4A, STXBP1,
GLCCI1, SORBS2, REPS2, CD274, TEX30, P2RX3, PMP22, GP1BA, CMTM4, ZBTB3, FAM110C, IL1B, FRY, CA2, KIT, FAM3B, ROBO3, EGR1, DAPK1, STXBP5, KLF1, TSPAN8, GCLM, TMSB4X, PKLR,
LRRC36, MUC13, ST8SIA6, RUNX3, PRKCA, CYP4B1, CPA3, BTNL9, ZG16, TMEM40, ARHGAP29, IRAK3, PARM1, RAPSN, SLC4A1, DAPP1, SLC24A3, TEK, ZBTB38, PCDH7, MFSD2B, PDE5A, ARHGEF12, ACHE, PLEKHG1,
SCAMP1, SLC18A2, MICALL2, MAOB, RAB37, CHST1, CBR3, PDLIM1, CAP2, FGFR3, SNCAIP, HEATR5A, PSD3, KIF26B, RPS6KA3, SPRN, KIF2A, ANKRD33B, EPHX4, PDLIM7, ANKS6, PLPP1, RAP1B, ZNF462, GRB2,
TMEM233, PDGFB, HK1, TRIM10, VWA1, RNF128, PRICKLE1, RAB38, OGFOD1, CPB1, TUBA8, SRGN, PPIC, PKHD1L1, ADRB2, CITED4, P2RY1, SEC24D, COL4A2, GUCA1A, OSBPL8, ELOVL7, SYNGR4, ALOX5, FER,
MMP27, UBASH3B, SIGLEC15, SERPIND1, C1QL1, GATAD1, RLIG1, KIF6, IGSF23, TIE1, NKG7, GMPR, F2R, DCUN1D3, C12orf56, RNF43, AEBP1, SPTB, RBP1, CD55, B2M, PHLDA2, SLC6A13, MARVELD2, ZNF711,
PCDHA6, MYO1D, PANK1, LGALS1, TENT5C, ANKMY1, WDR25, HSPA4L, NFE2, EHD2, GUCY1A1, PON3, HSPB8, VEZF1, FZD4, ADGRG1, NRARP, STARD4, PTPN12, SORD, RNF208, RGS18, GNA14, NADK2, SLC22A3,
SMARCA1, TACSTD2, PRKCH, EPDR1, PAQR9, TGFBR3, NUPR1, ST8SIA2, HMGCS2, SLC16A1, POLM, GBX2, SCN11A, HSPA12B, ESYT1, CAVIN1, CLEC4E, PROS1, COL18A1, EFCAB5, EFNB2, SCIN, FYB1, C1QA, CCDC186,
FHDC1, PCYT1B, FEZ1, ART1, GDF3, GLOD5, CNNM1, HS6ST2, CCRL2, HPN, YPEL4, SUSD1, RADX, TRIM47, C1GALT1, ABCG4, TMEM140, SLC6A8, SLAMF1, SCARF1, PAFAH2, MARCHF8, CCND3, PTGS1, HMGB3,
ATP1B2, TTC39B, KCNS1, TRPV4, RBPMS2, KCNE3, SDSL, SOX6, GNAI1, OSM, RAB27B, MPP2, PBX1, CTNND1, SAMD9L, MYO7A, GRB10, NOTCH3, KEL, SLC1A4, ZFPM1, S1PR1, KCNC1, FREY1, HOXB5,
OCRL, APOB, FNBP1L, CDC42BPA, RNF125, IKZF2, CTDSP2, SERPINI1, LDHC, DGKI, TNFSF12, VAMP5, GP1BB, GSE1, CYP4X1, GATA1, MAT2A, TLE6, PHLDA1, C9orf152, GATA2, LY6E, SLC7A8, SOAT2, CX3CL1,
MS4A2, DACH1, FHL1, IGF1R, CCR1, TRO, AIDA, FGF3, NCKAP1, TJP1, TNFAIP2, CSRP3, CD63, TFR2, CCDC112, ABCA5, STAT5A, ZBTB16, ATXN1, NID2, TNK2, LGALS9, P2RX1, NOL4L, ANGPT1,
HES1, CRACD, XK, APOE, MDGA1, SLC49A3, SOWAHA, MTNR1B, RASSF1, SEPTIN8, FCER1G, PNLDC1, B3GNT7, PLXDC2, FCER1A, SLC45A3, GZMB, SPIRE1, STARD13, SLC24A5, HFM1, CTTN, ASB1, ITM2A, DEPTOR,
AHNAK2, EPB41, PITPNC1, SDC2, ASAP2, ITGA2B, UBE2L6, MEIS1, DIO2, NT5C3A, EDN3, KIF1B, SLC16A2, VAMP8, ETV5, PF4, MCTP1, GALNT6, NTN3, PRKG1, BGN, GSTT1, OPTN, VIM, PLXNC1,
B3GALT1, GNB4, SPOCK2, SYNPO2, EFHC2, SERPINE2, GP5, EDA2R, ZNF221, PODXL, MPL, SLC38A5, ITGA6, AMELX, TNIK, EMID1, G6PC3, TMEM64, CLSTN3, HDC, ARAP3, TENT5A

Decreased expression (355):
ISLR WDFY2 KIAA0930 FMNL2 CTNND2 NR4A1 IFT57 CD2AP ST8SIA4 TOP2A CLEC12A MAP3K19 TP53I11 ZNF23 PEAK1 ZNF704 SPINT1 IL12A CD47 NFATC2 CSF1R MACROH2A1 PPP1R16B POU6F1 UST
XRCC6 LYNX1 PAQR5 HMCN2 XPC GRIA2 ETS1 MN1 MAP3K1 TLR7 COXFA4L3 ADGRG3 MEF2A SLC29A3 TNFSF11 SYNPO2L MSRB3 PRAG1 SORCS2 DPP4 MYOF ANKRD6 HNF4A RAB11FIP4 ELK3
PPP1R18 CD4 SLC44A2 LPAR1 DGLUCY MED13L EPS8 CD96 DUSP7 SNX9 PAOX KLF3 CORO7 TNS3 CD6 RUNX2 SESN1 LPP SGPL1 TTC13 CCR9 RUBCNL FRMD6 WFS1 CACNA2D4
NET1 FYCO1 KCTD12 PYGM BTLA MCTP2 MAML3 RAG2 IL21R LCP1 CD33 SH3BP5 IRS1 TBXA2R TNFRSF13C RNF150 MYL4 AUTS2 POU2F2 SLC35D3 RALGDS TCF7L2 IQGAP3 TM6SF1 IL18R1
CD28 SOX4 EGLN1 SDC4 TNFSF8 UACA ARHGAP27 SGSM1 DEPP1 MACF1 KMO ARPP21 PLCG2 ATP8B4 TICAM2 THEMIS2 RNF220 SEMA3D NFATC1 PLEKHH1 RARA PDZD4 HAAO RASAL3 EVPL
SMAD7 TMTC1 LBP PRR5 SDC1 GPRIN3 EGFL7 ALDH1B1 LRRC8C TRPS1 HOPX PIK3AP1 PSAP RASAL1 IL18RAP HLA-DOB DOCK10 FGF13 CYP19A1 TCOF1 LRP5 BCL11A CD93 CKAP4 RGL1
CXorf58 CARD6 TSPAN2 CREBBP GRAMD1B DNTT ITGAL SLC43A2 CEP164 PARP8 RAMP1 CAMK1D CD52 BLNK FAM167A SEZ6L LSP1 RERE IL17RE KBTBD11 NAV1 CEP55 MAP3K5 SLC16A11 CDK19
SIPA1L2 SND1 STING1 ADNP IL1R1 RNF141 UNC93B1 IL6R MILR1 RFX2 ATP1A3 TST TBC1D5 COX6A2 DTX4 CD44 KIF17 PLEKHA7 ABLIM1 NEK6 AFF3 DRC7 RECK CALCRL CAMSAP2
SLC25A12 EVL PLD4 PTPRC RAG1 SH2D5 ARHGAP17 LSM3 WBP11 CXCR4 MYO1F KIF14 TNRC18 GFRA1 DGKD RTKN2 MPP1 HIP1 SATB1 IGF2R RETREG1 ZAP70 LIMS1 SMOC1 SLC18A1
SCPEP1 RHOB ITPR1 FLT3 KLHL30 PAN3 KCNG1 CDS1 LAX1 NFIL3 CENPF MYO5A CRACR2A IL17RC RCSD1 SORL1 ARAP2 KYNU GPR171 LBH IRAG1 CFAP69 NUP210 HDAC9 LY86
ESR1 ABCD2 ZNF217 NPAS2 SELL SMIM14 EMP1 HOXA7 RGS8 DDX4 RPGRIP1 CD27 CTSS CNN3 ZMIZ1 CHSY1 LYL1 PRSS57 WASF2 SSH2 PTGDR2 TRIM14 TMEM265 CCR7 C1orf226
GPHN ALCAM LRCH1 IL6ST SYTL1 ADORA2B TUBB AKNA ATP2B4 GGTA1 FGD2 MSMP PLXNB2 NOTCH1 ZDHHC23 NCF1 PTGER2 NPC1 NUCB2 IL7R WDFY4 MYCL TMEM108 SHISA8 RFTN2
SNN ST6GAL1 CD53 BTBD3 WHRN ENKUR BCR IKZF1 TMEM229B TPM4 TBC1D10C FMNL1 MEF2C TCIRG1 SLC9A9 ANKRD44 PAG1 IRF8 CTR9 TAPT1 ST8SIA1 ARID5A TIFAB REL C1orf21
RNF213 NBEAL2 C7orf57 SGK3 WDR35 VANGL2 NME5 ARMCX4 LY6D LCK TRAM2 IFNAR2 LY9 EPB41L4B SNX29 ARHGEF3 IRF4 MIER3 SLC24A2 BCL9L HPSE TLR9 RASGRP3 RBM47 GALNT3
EPHB2 KIF23 NOS1AP RASA4 CHL1

Study: GSE126402
Link: https://rummageo.com/term-search?q=GSE126402
